Gene list: Genes Up-Regulated In HDACi-4b Treated PBMCs From Friedreich Ataxia Patients Vs Controls GSE30933
Species: Mus musculus
Database: Enrichr library HDSigDB Mouse 2021
Study: GSE30933
Set type: gene signatures collected for Huntington's disease research
Resource: https://www.hdinhd.org/

Genes (630):
Tbc1d5, Itga5, Apobr, Gabbr1, St6galnac2, Git2, Slc3a2, Dpp7, Cdkal1, Mir22hg, Arhgap33, Slc37a2, Mvb12a, P2rx1, Alox5, Cldn15, Sft2d3, Ltbp4, Nagk, Klhl22, Bcs1l, Timp1, Cdk11b, Map4k1, Ssh3,
Chst13, Atg16l2, Eno3, Cxcr4, Timm17b, Atp6ap1, Aph1b, Cxcr3, B4galt7, Id3, Itgb5, Pin1rt1, Tagln, C1qtnf6, Tia1, Them6, Bcap31, Slc38a10, Ilf3, Alg3, Rab4b, Abcc3, Clec3b, Entpd6, Stk36,
Cfap46, Arrb1, Dcxr, Marchf2, Terf2ip, Snhg11, Amt, Cfap410, Cldn23, Pld3, Hgs, Metrnl, Cubn, Kat2a, Slc47a1, Gga1, Rnasel, Klhl6, Atp6v0d2, Txnrd2, Ak1, Plbd2, Ada, Pstpip1, Col6a2,
Tmub2, Clptm1, Pttg1ip, Zbtb25, G6pc3, Gle1, Piwil2, Wnt10b, Pigp, Trim65, Slc27a1, Ptrh1, Cygb, Frs3, Gimap6, Rassf7, Snx20, Tmem219, Arfgap2, Ms4a14, Ncstn, Cpsf1, Flcn, Accs, Plekhb2,
Yif1a, Map3k6, Sipa1, Atox1, Zmiz1, Btn2a2, Plcb2, Tmem120a, Hps3, Aspscr1, Zdhhc7, Ogfrl1, Edem2, Flad1, Cldn7, Tmem255b, Adamtsl4, Dab2, Smarcd3, Akr1a1, Slc35f6, Ppm1k, Pidd1, Slc25a19, Mllt6,
Tbcd, Arhgap4, Ubxn6, Maged2, Best1, Nt5dc2, Slc52a2, Creb3l2, Sort1, Vmp1, Adora2b, Mob3a, Mxd4, Orai3, Rnpep, Mrpl43, Helb, Slc6a6, Mroh7, Stmn3, Macroh2a1, Asgr2, Arhgap30, Sgsh, Snx24,
Tcn2, Nadsyn1, Selenoo, Bscl2, Irf2bp2, Psenen, Cimap1b, Mcoln1, Mgst1, Slc67a1, Mr1, P3h1, Rnase6, Glb1, Strada, Ms4a4a, Hdgf, Osbpl7, Trip6, Idh3g, Spata20, Zp3, Aldh16a1, Pdia6, Zfand2b,
Pyroxd2, Lamtor4, Clmn, Manba, Pop5, Mical1, Pdpn, Ap2m1, Tbc1d2b, Tmem175, Capg, Tdrd9, Clec11a, Trim3, Adhfe1, Fbxw4, Zgpat, Acvr1b, Rab3il1, Mitf, Jup, Aplp2, Myo1f, Srpx, Kmt5c,
Tmem163, Adam28, Crat, Fig4, Sdr39u1, Creld1, Telo2, Spns1, Sh3tc1, Cacna2d4, P2rx4, Scin, Cd82, Cox8a, Galk1, Paqr4, Pacsin1, Slc11a2, Pigq, Wdr11, Tcf4, Capns1, Tmem9, Dmap1, Ctsd,
Cuedc1, Entpd1, Exoc3, Tcirg1, Pnpla7, Atp6v0b, Tdo2, Rsrp1, Atp6v0d1, Bag6, Cyba, Serpinf1, Ahnak, Rnf123, Ly86, Nfkbid, Mgll, Daglb, Sgpl1, E4f1, Ctsl, Plod1, Cyth4, Acp5, M1ap,
Dagla, Slc25a34, Vkorc1, Arsb, Abcc1, Ppdpf, Fes, Cavin3, Fkbp4, Tcf25, Efemp2, Atg7, Ccdc9b, Cdh23, Tns1, Tyk2, Ankhd1, Nol12, Gnrh1, Mlph, B4gat1, Crtap, Gaa, Ctns, Pax8,
Ecm1, Anxa2, Smad6, Pdlim7, Rcn3, Heatr5b, Vps28, Pnkd, Capn3, Ap2a2, Lamtor1, Abr, Nrros, Rrbp1, St3gal1, Slx1b, Ccdc106, Faap100, Atp6v0a1, Slc33a2, Cyp2s1, Adam15, Tmem143, Usf1, Rgl2,
Dicer1, Angptl6, Rasal1, Trim47, Hsd17b14, Zmynd10, Gnl1, Tubg2, Trem2, Pla2g15, Tceal9, Tpra1, Abtb1, Lhfpl2, Clcn7, Vwf, Syne4, Dynlrb1, Jaml, Pnma3, Gbgt1, Lman2l, Myo9b, Dpm3, Neu1,
Shfl, Mutyh, Agap3, Ces4a, Tspan4, Ddx41, Spint2, Rps6ka2, Scamp3, Acadvl, Tapbp, Tkfc, Dgcr6, Fxyd6, Slc26a6, Cd84, Adap2, Birc2, Smox, Josd2, Osgin1, Wbp1l, Ssc4d, Nudt14, Zfhx3,
Pilrb2, Ctnna1, Mst1, Top3b, Cyb561a3, Rnase4, Bmp2k, Als2cl, Comt, Trabd, Flywch1, H3c13, Acot1, Rgs12, Tnfaip2, Def8, Arid3a, Atp6v0c, Nupr1, P4ha2, Ephb2, Cat, Elane, Hps1, Col18a1,
Nfrkb, Rassf4, Trpm4, Dpep2, Faah, Armcx3, Slc61a1, Nadk, Gsn, Lair1, Wdr86, Phykpl, Pmp22, Lrch4, Hvcn1, Ccl3, Tmem115, Plau, Slc43a2, Ccs, Shkbp1, Lyl1, Tmc8, Mapk8ip1, Brat1,
Celf6, Il9r, Ficd, Msr1, Zbtb48, Dusp18, Gsdmd, Gmppa, Vps16, Tmem205, Gtpbp2, Tpcn2, Nubp1, Sult1a1, Alg13, Nme3, Tymp, Adcy4, Glmp, Col9a2, Dennd1c, Csad, Cog1, Rras, Avpi1,
Oplah, Actb, Abhd16a, Zyx, Fabp4, Vac14, Pomt1, Med8, Slc26a11, Fbxo44, Smim3, Nin, Ptk6, Agap1, Lgals1, Hmgcl, Clec2f, Vps52, Strn4, Pecam1, Aldh3b1, Dok3, Gchfr, Dhdh, Lrpap1,
Prkcd, Pofut2, Tax1bp3, Hsf4, Camkk2, Tnfrsf1b, Tsc22d3, Fgr, Sds, Pkd2l1, Scamp2, Laptm5, Sigirr, Dnajc4, Stk16, Cfp, Fam193b, Ift122, Plxna3, Emilin2, Itsn1, Nsmce1, Tpcn1, Apba3, Impdh1,
Slc23a2, Camk1d, Tmem138, Cog4, Sema6b, Npepl1, Ergic3, Tnfrsf14, Pik3r5, Pld1, Ctsa, Dmxl2, Cox19, Gab3, Cmip, Eepd1, Spsb3, Id2, Il10, Fcgrt, Abhd4, Rbms1, Igflr1, Rnasek, Scarb1,
Cstb, Tnk2, Emp1, Lrsam1, Noxa1, Lmna, Slc29a3, Fam174a, Sptlc1, Hexb, Pfkfb4, Gng11, Parvg, Tysnd1, Cinp, Slc8b1, Plec, Ddrgk1, Ppp1r15a, Hs3st2, Mras, Aff4, Psap, Arhgap27, Atp6v1f,
Triobp, Grn, Stx1a, Alad, Gpr137, Gak, Cstf3, C3, Ntn5, Shb, Gpx1, Uckl1, Gpr162, Ltk, Wnt10a, Lztr1, Mgat1, Samd3, Mamdc4, Cdk5rap3, Fads3, Hmox1, Loxl3, Nudt16, Apbb3,
Yif1b, Phactr1, Mertk, Uba7, Cdkn2c, Med25, Pold4, Gm2a, Prrt2, Tmem234, Rnf166, Tspo, Tpm2, Sparc, Tubb3, Lgals3, Sdsl, Ascc2, Rhbdd2, Ripk3, Sertad1, Pam, Uros, Csnk1a1, Robo3,
Pcbd1, Nrbp2, Wdr81, Eml3, Dido1, Dhrs9, Slc2a8, Nfya, Ncf4, Eif2ak1, Tmem80, Acvrl1, Dgat1, Olfml2b, Mapk13, Ano10, Lpar6, Stk25, Plekhf1, Fam3a, Sema4a, Tut1, Sharpin, Mbd6, Man1b1,
Map3k3, Slc22a16, Eif5a, Ptcd1, Elf4, Nlgn2, Tfpt, Evi5l, Renbp, Tspan32, Aoc1l1, Avp, Copg1, Tmem94, Rapgef1, Pigg, Card19, Pacs2, Rassf5, Ninj1, Tpd52l2, Lgmn, Snx8, Cpq, Htra1,
Asah1, Atp6v1d, Tepsin, Tbc1d2, Arpc4
